Gene list: Mifepristone_SNU-1
Species: Homo sapiens
Database: Harmonizome dataset Tahoe Therapeutics Tahoe 100M Perturbation Atlas
Description: Mifepristone perturbation in SNU-1 cell line (Tahoe Therapeutics)
Set type: drug perturbation
Association: gene-drug perturbation associations by differential expression of gene following drug perturbation
Measurement: gene expression by RNA-seq

Increased expression (100):
- PTMA (prothymosin alpha)
- AHNAK (AHNAK nucleoprotein)
- PDE4B (phosphodiesterase 4B)
- POTEF (POTE ankyrin domain family member F)
- ENO1 (enolase 1)
- PKM (pyruvate kinase M1/2)
- HSP90AB1 (heat shock protein 90 alpha family class B member 1)
- RPL3 (ribosomal protein L3)
- ACTG1 (actin gamma 1)
- TMSB4X (thymosin beta 4 X-linked)
- BNIP3 (BCL2 interacting protein 3)
- RBMS3 (RNA binding motif single stranded interacting protein 3)
- HNRNPA1 (heterogeneous nuclear ribonucleoprotein A1)
- VCL (vinculin)
- NPM1 (nucleophosmin 1)
- EEF2 (eukaryotic translation elongation factor 2)
- EZR (ezrin)
- PCBP2 (poly(rC) binding protein 2)
- CITED2 (Cbp/p300 interacting transactivator with ED-rich tail 2)
- HSP90B1 (heat shock protein 90 beta family member 1)
- DNAJC5 (DnaJ heat shock protein family (Hsp40) member C5)
- HDAC9 (histone deacetylase 9)
- TJP1 (tight junction protein 1)
- PABPC1 (poly(A) binding protein cytoplasmic 1)
- LDHA (lactate dehydrogenase A)
- ENO2 (enolase 2)
- MYL6 (myosin light chain 6)
- FOXP1 (forkhead box P1)
- EIF4G2 (eukaryotic translation initiation factor 4 gamma 2)
- HSP90AA1 (heat shock protein 90 alpha family class A member 1)
- SET (SET nuclear proto-oncogene)
- CALR (calreticulin)
- NBEA (neurobeachin)
- GLI3 (GLI family zinc finger 3)
- DUSP4 (dual specificity phosphatase 4)
- SOX6 (SRY-box transcription factor 6)
- EIF4B (eukaryotic translation initiation factor 4B)
- MKI67 (marker of proliferation Ki-67)
- RPS3 (ribosomal protein S3)
- MYO5C (myosin VC)
- B3GALT1 (beta-1,3-galactosyltransferase 1)
- ANP32B (acidic nuclear phosphoprotein 32 family member B)
- CENPF (centromere protein F)
- APLP2 (amyloid beta precursor like protein 2)
- HSPD1 (heat shock protein family D (Hsp60) member 1)
- EIF4A1 (eukaryotic translation initiation factor 4A1)
- TOP2A (DNA topoisomerase II alpha)
- PDE4D (phosphodiesterase 4D)
- EBNA1BP2 (EBNA1 binding protein 2)
- RPS2 (ribosomal protein S2)
- NPAS2 (neuronal PAS domain protein 2)
- RPL4 (ribosomal protein L4)
- DPYD (dihydropyrimidine dehydrogenase)
- ENOX1 (ecto-NOX disulfide-thiol exchanger 1)
- RPS8 (ribosomal protein S8)
- PRELID2 (PRELI domain containing 2)
- EIF3A (eukaryotic translation initiation factor 3 subunit A)
- TPM4 (tropomyosin 4)
- ANXA1 (annexin A1)
- PPP1R15A (protein phosphatase 1 regulatory subunit 15A)
- SYNE2 (spectrin repeat containing nuclear envelope protein 2)
- EIF5AL1 (eukaryotic translation initiation factor 5A like 1)
- GLI2 (GLI family zinc finger 2)
- PPP3CA (protein phosphatase 3 catalytic subunit alpha)
- PLXNA1 (plexin A1)
- SMC3 (structural maintenance of chromosomes 3)
- HNRNPU (heterogeneous nuclear ribonucleoprotein U)
- SRRM2 (serine/arginine repetitive matrix 2)
- SFPQ (splicing factor proline and glutamine rich)
- YBX1 (Y-box binding protein 1)
- MICAL2 (microtubule associated monooxygenase, calponin and LIM domain containing 2)
- ALDH3A2 (aldehyde dehydrogenase 3 family member A2)
- LOC102724023 (glutamine amidotransferase class 1 domain containing 3B)
- BRD2 (bromodomain containing 2)
- PRKDC (protein kinase, DNA-activated, catalytic subunit)
- RBM26 (RNA binding motif protein 26)
- AGAP1 (ArfGAP with GTPase domain, ankyrin repeat and PH domain 1)
- DYNC1H1 (dynein cytoplasmic 1 heavy chain 1)
- GSE1 (Gse1 coiled-coil protein)
- NFE2L1 (NFE2 like bZIP transcription factor 1)
- TGFBR3 (transforming growth factor beta receptor 3)
- GOLGB1 (golgin B1)
- PRSS23 (serine protease 23)
- PTPRG (protein tyrosine phosphatase receptor type G)
- SERBP1 (SERPINE1 mRNA binding protein 1)
- SPTBN1 (spectrin beta, non-erythrocytic 1)
- SPTAN1 (spectrin alpha, non-erythrocytic 1)
- PLEKHA4 (pleckstrin homology domain containing A4)
- CSF1 (colony stimulating factor 1)
- MACROD2 (mono-ADP ribosylhydrolase 2)
- HDGF (heparin binding growth factor)
- BMP10 (bone morphogenetic protein 10)
- SMC4 (structural maintenance of chromosomes 4)
- APP (amyloid beta precursor protein)
- FAT1 (FAT atypical cadherin 1)
- NAV2 (neuron navigator 2)
- ITGA6 (integrin subunit alpha 6)
- TSC22D1 (TSC22 domain family member 1)
- TCF7L2 (transcription factor 7 like 2)
- HNRNPA2B1 (heterogeneous nuclear ribonucleoprotein A2/B1)

Decreased expression (100):
GAPDH, HSPA5, ERO1A, RTN4, SCD, TPT1, NAMPT, RBM39, KDM3A, ZNF292, ZFAND3, GARS1, WSB1, PPP2R2A, SSBP2, QKI, GOLGA4, CAMTA1, RLF, KMT2E, CDC73, RBPJ, TBL1XR1, NUP58, MINDY2,
EML4, PNISR, FBXO11, CACNB4, NCKAP1, ZMYM2, NUFIP2, NCEH1, VPS13A, IARS1, ARID4B, EXT1, MON2, NF1, RPL34, RHEB, MAP3K2, TMEM41B, DHX15, CNOT2, ITGB1, BRWD1, PUM2, ELOVL5, COG5,
USP3, MKLN1, TFG, RPL35A, WDR45B, PIAS2, TMEM39A, CD55, LIMD1, SPRED2, AHI1, CCNL1, RPS11, TENT4A, AP3B1, SLC7A11, MAP4K5, RPS24, TNFRSF10B, KIF13A, TCF12, RAB1A, HBP1, ASNS, TLK1,
FOXJ3, NBAS, UBE2V1, TMEM123, RPS25, AGO3, ANKRD10, SREBF2, UBR5, YTHDF3, AP2B1, BIRC6, YBX3, RASA2, BTAF1, MRTFA, RAB7A, TRPC4AP, HIF1A, SPPL3, PHF21A, PCNP, SETD5, TOP1, SESN2
